# LY-2584702 (tosylate salt)_SW48

Organism: Homo sapiens
Source: Harmonizome dataset Tahoe Therapeutics Tahoe 100M Perturbation Atlas
Set type: drug perturbation
Association: gene-drug perturbation associations by differential expression of gene following drug perturbation
Measurement: gene expression by RNA-seq

LY-2584702 (tosylate salt) perturbation in SW48 cell line (Tahoe Therapeutics)

Increased expression (100):
HMGA2, ACTG1, HSP90AA1, EGFR, ITGA2, LAMC2, ATXN1, RCOR1, LAMA4, EGR1, EEF1A1, IMMP2L, SEPTIN9, EMP1, HSPA8, SGMS2, NCEH1, SMAD3, SGPP2, SNX9, GAPDH, FHIT, SRRM2, MACF1, FAT1,
CLIP2, LAMB3, SLC2A1, CCSER1, LOC102724023, DSCAM, LDHA, RABGEF1, HIVEP2, RAD51B, AKAP13, DOCK5, LMO7, ABR, FLOT1, NUP50, USP9X, ITPKC, PPP3CA, ZSWIM6, FOS, KLF5, YAP1, EFNB2, EZR,
LPP, SYNE2, MBOAT2, DSPP, ACTN4, NAALADL2, AKAP9, EEF2, DST, SIPA1L1, ANXA2, HNRNPA1, HERC4, ARHGAP42, YWHAZ, ITGB1, GATAD2A, MPRIP, CD9, RAPGEF2, AGO2, BRD2, RPL3, TEAD1, ITGA6,
CREB5, BIRC3, CMIP, SH3RF2, POTEF, RPL7, RACK1, PHLDA1, GNG4, OSBPL10, EXT1, VTI1A, MYH9, HNRNPA2B1, SPTAN1, SCFD1, MTUS1, NTSR1, CTSB, S100A6, CDC42BPB, DYNC1H1, JMJD1C, SPATA13, DCBLD2

Decreased expression (100):
- HSPA5 (heat shock protein family A (Hsp70) member 5)
- PTMA (prothymosin alpha)
- CD36 (CD36 molecule (CD36 blood group))
- TMSB10 (thymosin beta 10)
- CD55 (CD55 molecule (Cromer blood group))
- GARS1 (glycyl-tRNA synthetase 1)
- TAF1D (TATA-box binding protein associated factor, RNA polymerase I subunit D)
- OXR1 (oxidation resistance 1)
- USP3 (ubiquitin specific peptidase 3)
- GDF15 (growth differentiation factor 15)
- RPS24 (ribosomal protein S24)
- GOLGA4 (golgin A4)
- MT1X (metallothionein 1X)
- RPL35A (ribosomal protein L35a)
- RNF145 (ring finger protein 145)
- RPS19 (ribosomal protein S19)
- TNFRSF10B (TNF receptor superfamily member 10b)
- SERPINB1 (serpin family B member 1)
- TPT1 (tumor protein, translationally-controlled 1)
- NPEPPS (aminopeptidase puromycin sensitive)
- RUNX2 (RUNX family transcription factor 2)
- KDM3A (lysine demethylase 3A)
- PPP2R5E (protein phosphatase 2 regulatory subunit B'epsilon)
- HDAC2 (histone deacetylase 2)
- ZMYM2 (zinc finger MYM-type containing 2)
- P4HA1 (prolyl 4-hydroxylase subunit alpha 1)
- SERINC5 (serine incorporator 5)
- DDIT4 (DNA damage inducible transcript 4)
- NEK7 (NIMA related kinase 7)
- HSP90B1 (heat shock protein 90 beta family member 1)
- RPLP2 (ribosomal protein lateral stalk subunit P2)
- RBM25 (RNA binding motif protein 25)
- MT2A (metallothionein 2A)
- GNAT3 (G protein subunit alpha transducin 3)
- RLF (RLF zinc finger)
- PTBP2 (polypyrimidine tract binding protein 2)
- PPP2R2A (protein phosphatase 2 regulatory subunit Balpha)
- NAMPT (nicotinamide phosphoribosyltransferase)
- ZNF292 (zinc finger protein 292)
- MARCHF6 (membrane associated ring-CH-type finger 6)
- ERO1A (endoplasmic reticulum oxidoreductase 1 alpha)
- TOP1 (DNA topoisomerase I)
- PNISR (PNN interacting serine and arginine rich protein)
- ANAPC5 (anaphase promoting complex subunit 5)
- PALS2 (protein associated with LIN7 2, MAGUK p55 family member)
- UBA6 (ubiquitin like modifier activating enzyme 6)
- TBL1XR1 (TBL1X/Y related 1)
- IARS1 (isoleucyl-tRNA synthetase 1)
- RNF43 (ring finger protein 43)
- DHX9 (DExH-box helicase 9)
- SERPINE1 (serpin family E member 1)
- PRRC1 (proline rich coiled-coil 1)
- DHX15 (DEAH-box helicase 15)
- TANC1 (tetratricopeptide repeat, ankyrin repeat and coiled-coil containing 1)
- MIS18BP1 (MIS18 binding protein 1)
- WDR45B (WD repeat domain 45B)
- TNPO1 (transportin 1)
- OGA (O-GlcNAcase)
- TXNRD1 (thioredoxin reductase 1)
- RBPJ (recombination signal binding protein for immunoglobulin kappa J region)
- YBX1 (Y-box binding protein 1)
- KDM6A (lysine demethylase 6A)
- NR4A2 (nuclear receptor subfamily 4 group A member 2)
- HDAC3 (histone deacetylase 3)
- PDIA6 (protein disulfide isomerase family A member 6)
- G2E3 (G2/M-phase specific E3 ubiquitin protein ligase)
- PAFAH1B1 (platelet activating factor acetylhydrolase 1b regulatory subunit 1)
- PAN3 (poly(A) specific ribonuclease subunit PAN3)
- RPL34 (ribosomal protein L34)
- EIF2S2 (eukaryotic translation initiation factor 2 subunit beta)
- PSMD14 (proteasome 26S subunit, non-ATPase 14)
- PUM2 (pumilio RNA binding family member 2)
- MAP4 (microtubule associated protein 4)
- NUP58 (nucleoporin 58)
- EIF3E (eukaryotic translation initiation factor 3 subunit E)
- INSIG2 (insulin induced gene 2)
- STRN3 (striatin 3)
- SLC25A36 (solute carrier family 25 member 36)
- SEPTIN7 (septin 7)
- MAP3K2 (mitogen-activated protein kinase kinase kinase 2)
- HMGB1 (high mobility group box 1)
- RBM39 (RNA binding motif protein 39)
- PARD3 (par-3 family cell polarity regulator)
- RAB6A (RAB6A, member RAS oncogene family)
- PPP4R3A (protein phosphatase 4 regulatory subunit 3A)
- SEC24B (SEC24 homolog B, COPII component)
- RFX7 (regulatory factor X7)
- MDM2 (MDM2 proto-oncogene)
- GRID1 (glutamate ionotropic receptor delta type subunit 1)
- CDC73 (cell division cycle 73)
- CCT6A (chaperonin containing TCP1 subunit 6A)
- OLA1 (Obg like ATPase 1)
- DLG1 (discs large MAGUK scaffold protein 1)
- TFG (trafficking from ER to golgi regulator)
- TPR (translocated promoter region, nuclear basket protein)
- FUBP1 (far upstream element binding protein 1)
- FAR1 (fatty acyl-CoA reductase 1)
- NFIA (nuclear factor I A)
- AK2 (adenylate kinase 2)
- TFRC (transferrin receptor)
